strophanthidin-2525
Homo sapiens, Harmonizome dataset CMAP Signatures of Differentially Expressed Genes for Small Molecules

Set type: small molecule perturbation
Association: gene-small molecule associations by differential expression of gene following small molecule perturbation
Measurement: gene expression by microarray

Increased expression (99):
- AREG (amphiregulin)
- ARFGEF2 (ARF guanine nucleotide exchange factor 2)
- ARK2N (arkadia (RNF111) N-terminal like PKA signaling regulator 2N)
- ARNT (aryl hydrocarbon receptor nuclear translocator)
- ATF7IP (activating transcription factor 7 interacting protein)
- B9D2 (B9 domain containing 2)
- BCL3 (BCL3 transcription coactivator)
- BIRC3 (baculoviral IAP repeat containing 3)
- BTG2 (BTG anti-proliferation factor 2)
- C3AR1 (complement C3a receptor 1)
- CASP4 (caspase 4)
- CCL20 (C-C motif chemokine ligand 20)
- CCL4 (C-C motif chemokine ligand 4)
- CCNT2 (cyclin T2)
- CD83 (CD83 molecule)
- CREM (cAMP responsive element modulator)
- CXCL2 (C-X-C motif chemokine ligand 2)
- CXCL3 (C-X-C motif chemokine ligand 3)
- CXCL8 (C-X-C motif chemokine ligand 8)
- DDX3X (DEAD-box helicase 3 X-linked)
- DUSP1 (dual specificity phosphatase 1)
- EED (embryonic ectoderm development)
- EGR1 (early growth response 1)
- EGR2 (early growth response 2)
- ENPP2 (ectonucleotide pyrophosphatase/phosphodiesterase 2)
- ERO1B (endoplasmic reticulum oxidoreductase 1 beta)
- FASTKD2 (FASTK mitochondrial RNA regulator 2)
- FCAR (Fc alpha receptor)
- FOS (Fos proto-oncogene, AP-1 transcription factor subunit)
- FOSB (FosB proto-oncogene, AP-1 transcription factor subunit)
- FOSL2 (FOS like 2, AP-1 transcription factor subunit)
- G0S2 (G0/G1 switch 2)
- GABARAPL1 (GABA type A receptor associated protein like 1)
- GEM (GTP binding protein overexpressed in skeletal muscle)
- GPATCH2 (G-patch domain containing 2)
- GTPBP1 (GTP binding protein 1)
- H1-2 (H1.2 linker histone, cluster member)
- H4C3 (H4 clustered histone 3)
- HBEGF (heparin binding EGF like growth factor)
- HIPK3 (homeodomain interacting protein kinase 3)
- HLA-F (major histocompatibility complex, class I, F)
- HNRNPD (heterogeneous nuclear ribonucleoprotein D)
- IER3 (immediate early response 3)
- IL1A (interleukin 1 alpha)
- IL1B (interleukin 1 beta)
- IL1RAP (interleukin 1 receptor accessory protein)
- IP6K2 (inositol hexakisphosphate kinase 2)
- KCNMA1 (potassium calcium-activated channel subfamily M alpha 1)
- KLF10 (KLF transcription factor 10)
- KLHL24 (kelch like family member 24)
- LONRF3 (LON peptidase N-terminal domain and ring finger 3)
- LPP (LIM domain containing preferred translocation partner in lipoma)
- MTF1 (metal regulatory transcription factor 1)
- NCKAP1L (NCK associated protein 1 like)
- NFAT5 (nuclear factor of activated T cells 5)
- NFKB2 (nuclear factor kappa B subunit 2)
- NFKBIA (NFKB inhibitor alpha)
- NFKBIE (NFKB inhibitor epsilon)
- NFYA (nuclear transcription factor Y subunit alpha)
- NR4A1 (nuclear receptor subfamily 4 group A member 1)
- NR4A2 (nuclear receptor subfamily 4 group A member 2)
- NR4A3 (nuclear receptor subfamily 4 group A member 3)
- NRF1 (nuclear respiratory factor 1)
- NUMA1 (nuclear mitotic apparatus protein 1)
- NUP58 (nucleoporin 58)
- OGA (O-GlcNAcase)
- PDE4B (phosphodiesterase 4B)
- PMAIP1 (phorbol-12-myristate-13-acetate-induced protein 1)
- PPM1E (protein phosphatase, Mg2+/Mn2+ dependent 1E)
- PPP1R15A (protein phosphatase 1 regulatory subunit 15A)
- PSPC1 (paraspeckle component 1)
- PTGS2 (prostaglandin-endoperoxide synthase 2)
- PTX3 (pentraxin 3)
- RBM15 (RNA binding motif protein 15)
- REL (REL proto-oncogene, NF-kB subunit)
- RELB (RELB proto-oncogene, NF-kB subunit)
- RGS2 (regulator of G protein signaling 2)
- RND1 (Rho family GTPase 1)
- RNF24 (ring finger protein 24)
- RSRC2 (arginine and serine rich coiled-coil 2)
- RUFY3 (RUN and FYVE domain containing 3)
- RUNX1 (RUNX family transcription factor 1)
- SAT1 (spermidine/spermine N1-acetyltransferase 1)
- SMC4 (structural maintenance of chromosomes 4)
- SP1 (Sp1 transcription factor)
- SRSF5 (serine and arginine rich splicing factor 5)
- STK17B (serine/threonine kinase 17b)
- TAPBP (TAP binding protein)
- THBS1 (thrombospondin 1)
- TIPARP (TCDD inducible poly(ADP-ribose) polymerase)
- TNFAIP3 (TNF alpha induced protein 3)
- TNFAIP6 (TNF alpha induced protein 6)
- TPMT (thiopurine S-methyltransferase)
- TXNIP (thioredoxin interacting protein)
- UBE2H (ubiquitin conjugating enzyme E2 H)
- VCPIP1 (valosin containing protein interacting protein 1)
- ZC3H11A (zinc finger CCCH-type containing 11A)
- ZFTRAF1 (zinc finger TRAF-type and ring finger containing 1)
- ZNF335 (zinc finger protein 335)

Decreased expression (100):
ST3GAL5, DOLK, C11orf71, NAGK, TAF15, CALHM2, TRIM66, VANGL1, ZNF571, PRR3, XPC, KRCC1, FHOD1, COG2, ZNF16, SETD6, RDH14, NUDT6, ASPSCR1, PRIM1, PNMA1, PLEKHO1, POGK, EEF2KMT, ZNF33B,
MOCOS, CHST10, PIK3C2B, ZNF573, WDR3, ADM, NFE2, NUDT13, PRDM13, PLA2G12A, ZNF83, NLRX1, EFL1, ADAT1, C11orf21, ZNF7, ZNF32, ANXA2P2, MSRB1, DET1, PAGR1, TMEM186, RPUSD2, CCNE2, HPS6,
GEMIN4, INAVA, DHRS1, MKKS, PEX12, ZNF302, HERC5, ZFP30, POLR1E, KEAP1, GEMIN6, MGAT1, MAT2A, PRMT7, HSPA8, SUOX, FAM86B1, KLF11, SYNE3, TGM5, OXSM, XAB2, JRKL, RRS1, ASB13,
LXN, TLCD3A, PAAF1, PALB2, LRRC14, GRAMD4, FANCL, MUTYH, CCDC51, ARMC6, KBTBD11, TFB1M, MYC, ZBED8, THAP11, FANCF, GALNT6, FPGT, ZNF248, CISH, TST, MRNIP, LINC00339, SLC29A3, MCM3AP-AS1
